Organism: Homo sapiens
Source: Enrichr library LINCS L1000 Chem Pert
Set type: genes differentially expressed after treatment with a drug or compound
Resource: https://clue.io/

Up-regulated or higher (235):
LAMA2, ENDOU, CARMIL1, C11orf71, GPR107, GYPA, SPACA9, CEP104, ABCA6, CA14, IPO9, CARD8, ATP2C1, H4C4, PPP6R1, AQP1, EI24, ELOVL2, COPZ2, PGR, UBE2C, CERS4, CAPG, AK2, BATF,
CHI3L1, CDC14B, HCFC2, TLCD3A, LEPR, CCDC59, FUT6, CD59, GTF2E2, SFI1, PKP3, CAPN10, ADRA2A, REG1CP, HOXA1, C1orf54, SZRD1, CHMP1B, UTP14A, ATXN2L, CLN8, JPT2, BTN2A2, ACO2, CETN1,
MYOZ2, GCAT, ARHGAP35, ODR4, ATAD3A, ANGPTL2, CBX3, ADAMTS7, LOXL3, SYK, CHD8, BAP1, RAD50, PCK2, DYSF, LAP3, EGF, HIC2, ATPAF2, PWP1, NPHP4, LMCD1, G3BP1, NABP1, HSPB1,
MPP3, HNF4G, GGA2, ANKRD6, UBQLN2, OGFOD3, NOX4, CA4, CSNK2A1, EIF4E, CNPY2, C1orf116, AKR1A1, ACKR4, ANKRD17, FGF5, COL1A1, NOS3, HYMAI, KDM4B, PLPBP, PRCP, TAF1A, GREM2, PTPRF,
ITGA10, GZMA, SH3BP5, CA12, AASS, ALDH7A1, ATG9A, GLO1, ATP5MJ, GINS2, GGCX, GART, BCL7C, EN1, SPAG7, CD47, CXCR4, EDA, FRY, ELF5, ADCYAP1, CENPF, AKR1B1, PAN2, HOMER2,
LRPAP1, EGFR, DGCR11, ARID5B, DPM2, BAG4, FAM174C, HEMK1, DDB1, RAC2, ATP1A1, BIRC5, DSN1, ITPR1, FAIM, HNRNPAB, NR3C1, CDC20, FDFT1, CREB3L1, CFH, EHD2, PPP2R5C, ABCF2, AURKA,
PHKB, CD44, OSGIN1, DYRK2, CDKN1C, POLR1C, AQP8, ARHGEF3, ATP11A, TBC1D1, ASIC2, PPP2R5B, MPC2, UGCG, TAF4, COBL, BCLAF1, FZD3, GALNS, PPIL2, GCFC2, ENPP1, CALU, GUF1, FAM149B1,
NPC1, ATP2B1, ART1, CCND2, GABRB3, CCL25, FOXC2, CLDN7, CACNA1I, CCR9, ABRAXAS2, ATP2B3, HLF, FGF6, GPR22, MAMLD1, PARD3, PNP, EIF4EBP2, NPM1, ITGB3BP, XPNPEP1, HOXD1, CACNA1B, CYP3A7,
DSG2, H2BC4, BIN2, RASL12, CDC40, CACNG4, APBB1, EMC7, AP2S1, SLC35A1, ASF1B, ATP5F1D, RNF167, ITGB1, DHRS7, ABLIM1, ATXN10, ITGB5, IGHM, CACNG5, AMDHD2, ARHGAP33, SORBS3, DCTD, FBXL12,
DUSP5, PRKAG2, KCNK1, KIF20A, CXCR3, APOE, ABCA5, ITGA4, GLP2R, ECH1

Down-regulated or lower (115):
ABL1, ACAA1, ACTL7A, ADAM17, ADD3, AJAP1, AKAP13, ALDH9A1, ALDOA, ALDOB, AMZ2, AOAH, AP3S2, ARHGAP25, ASB8, ASPN, ATF7IP, ATP5MG, ATP9A, AURKA, B3GALT1, BCAT2, BIRC2, BLNK, BLOC1S1,
BMAL1, BRD4, C2orf68, CAMK2B, CARD10, CASP3, CBLB, CCDC144A, CD55, CENPC, CENPN, CETP, CHD3, CHN2, CLEC1B, CLEC2B, CMKLR1, COPB2, COPS2, CRB1, CRISP3, CRK, CRY2, CRYBB1, CYP2C9,
DAXX, DCK, DEK, DHRS2, DICER1, DKC1, DMD, DNAH3, DNM2, DNTTIP2, DOCK6, DSP, EIF3M, EML3, EVA1B, EZR, FAM174B, FANCE, FUT6, GABRP, GABRR2, GDI2, GNA12, GRID2, H2BC8,
HAP1, HBQ1, HEG1, HESX1, HFE, HLF, HLTF, IFFO1, IGF2R, IL6, KDR, LINC01565, MIIP, NAV2, NR0B1, NR0B2, NTRK2, OGT, OXSM, PLPP1, PLS1, PRB1, PTK2, PTPRK, PUM2,
RETREG2, RFX5, RNMT, RPL39L, SINHCAF, TALDO1, TANC2, TIMM22, TP53BP1, TSPAN3, VCAN, XPNPEP3, ZNF783, ZNHIT2, ZNHIT6

Set: CPC006 HCC515 6H-narciclasine-10.0
